Osteoblast-Specific Hrpt2 Cdc73 Bone GSE90890 1
Mus musculus, Enrichr library RNAseq Automatic GEO Signatures Mouse

Study: GSE90890
Set type: genes differentially expressed between conditions of a GEO RNA-seq study

Up-regulated or higher (250):
Man2b1, Nop56, Gadd45b, Abl2, Tgif1, Cntfr, Sfrp2, Nfe2l1, Clec5a, Nabp1, Lcp1, Stk38l, Mdm2, Ezr, Tob1, Olfm4, Baiap2, H2-K1, Slc20a1, Clu, Rgs2, Mmp9, Gm13123, Ifi30, Sorl1,
Xylt1, Snorc, Lratd1, Pdk4, Gm8199, Gm21983, Map3k6, Col9a2, Atp6v0d2, Arc, Arl4d, Lag3, Hmcn2, Prag1, Fbln7, Slc16a1, Col2a1, AI607873, Tro, Cdh5, Lilrb4b, H2-Eb1, Nfat5, Gm10243, Sntb2,
Matn1, Chka, Lrrc8d, Ngp, Cd24a, Ahcyl2, Ncoa4-ps, Acan, Plagl1, Ivns1abp, Erg, Lonrf3, C3, Gm42927, Creb5, Ptgs2, Cxcl16, GM9864, Lars2, Arrdc3, Acp5, Cav1, Mafk, Gm8730, Rac2,
Flt1, Mpzl2, Slc7a11, Entpd1, Tsc22d1, Gm12896, Sfrp4, Ccl7, Matn4, Rnf19b, Snai1, Lyz2, Gclc, Lilrb4a, Tpbg, Ptafr, Cav2, Adgrg6, Pard6b, Crim1, Btg2, Fam180a, Il1b, Emcn, Il6ra,
Isyna1, Itga6, Glce, Rpl35a-ps3, Cd74, Hmcn1, Cotl1, Slc26a2, Slc37a2, Hspa5, Niban3, Rcan1, Ahnak, Clec3a, Arsi, Nupr1, Cnnm4, Sirt1, Csf2ra, Rpl35a-ps2, Csf1r, Rgcc, Smoc2, Ddit3, Adrb2,
Vegfa, Rnd1, Btg1, Slfn4, Kcne4, Sox9, Gadd45a, Ddit4, Srgn, Uap1, Gm9625, Alcam, H3c14, Cilp2, Nptx2, Mtrnr2l7, Stk10, F13a1, F3, Tnfrsf12a, Enpp2, Pou3f3, Caprin2, Col9a1, Plvap,
Cpxm2, Tie1, A2m, Hspa2, Il11, Col11a1, Rasl11b, Nfam1, Tnfaip6, Csf2rb, Comp, Sema7a, Bcl2l11, Foxj1, Penk, Klf5, Gfpt2, Arl4c, H2-Q4, Nrk, Zim1, Cybb, Prnp, Pde4b, Hdc,
Clec4e, Trib1, Zbtb20, Entpd2, Tgm2, Ackr3, Chac1, Lbp, Simc1, Plk2, Epyc, Gls, Slc16a10, Rrad, Susd5, Ero1a, Sowahc, Hexim1, Pcdh10, Glul, Rabep1, Hapln1, Cytl1, Lrp12, Gm3375,
Cd33, Plod2, Pfkfb3, Vwf, Cnksr3, Jup, Sdc4, Chad, Meltf, Fam222a, Tent5c, Cytip, Ston2, Marcksl1, Peg10, Sik1, Chadl, Serpine1, Acsl3, Homer1, Mgp, Tgoln1, Sulf2, Rpl35a-ps6, Mknk2,
Edil3, Peg3, Nt5e, Fgl2, Ccno, Hbegf, Malt1, Gprc5a, Cd14, Dusp5, Col9a3, Ube2ql1, Adam22, Cd53, Hes1, Egr4, Emb, Kcna6, Cited2, Tfrc, Cnmd, Utp14b, Sox5, Birc3, Rpl35a-ps4

Down-regulated or lower (250):
1110059E24Rik, 1700066M21Rik, Aaas, Aatf, Acads, Acy1, Ahcyl, Aimp1, Ak1, Ak3, Alkbh3, Alx4, Amigo3, Anapc13, Ankmy2, Ankrd6, Anln, Ano10, Ap1m1, Ap3m2, Ap5s1, Apex1, Ar, Asnsd1, Aspscr1,
Aurkb, B4galt2, Babam1, Birc5, Bok, Btbd6, Calcoco1, Casp2, Cbr4, Cc2d2a, Ccar2, Ccdc12, Ccdc90b, Ccna2, Ccnb1, Ccnb2, Ccnh, Cdc20, Cdca3, Cdk1, Cdyl, Cenpa, Cenpf, Cenpi, Cercam,
Cetn3, Chtf18, Cops3, Coq9, Coxfa4l2, Csrnp3, Dapk2, Dbndd2, Ddx39b, Decr1, Dera, Dhodh, Dkk1, Dlgap5, Dlx6, Dpp3, Efs, Elp3, Ess2, Etfb, Exoc1, Exoc3l4, Fah, Fam149a, Fam167a,
Fam174a, Fastk, Fdps, Fem1a, Fkbp11, Fkbp8, Fntb, Gale, Gamt, Gatd1, Ggh, Glrb, Gm10039, Gm14308, Gm17538, GM20503, Gm20547, Gm266, Gm4202, Gm8113, Gmppa, Gmppb, Gpx3, Grb14, Gstz1,
Hdac9, Hebp2, Hjurp, Hps1, Insc, Kcnh2, Kdelr1, Kif14, Kif20a, Kif22, Kif2c, Kifc1, Klhl25, Knstrn, Kntc1, Kxd1, L3hypdh, Lgalsl, Lipo3, Lsm4, Lsm7, Mad2l1, Mcrs1, Melk, Mettl1,
Mis18bp1, Mlip, Mpnd, Mrpl58, mt-Nd3, Mterf4, Mxd3, Naa10, Naa20, Naalad2, Nabp2, Ncapg, Ncaph2, Ndufb4c, Ndufb9, Ndufs7, Nipsnap2, Nosip, Cnp, Nrbf2, Nrm, Nsmce1, Nt5dc1, Nudcd2, Nudt13,
Nudt14, Nudt16l1, Nudt21, Nup37, Nup88, Nusap1, Osgepl1, Parn, Pbk, Pccb, Pcif1, Pck2, Pde1a, Pdlim2, Pef1, Pex39, Pgls, Pheta2, Phgdh, Phlda3, Phospho1, Pimreg, Plin3, Plk1, Plpp5,
Ppfibp2, Ppp1r14b, Psmb5, Psrc1, Pycr1, Rabl3, Ramp1, Rbx1, Rdm1, Rftn2, RP23-179K7.3, Rpl39-ps1, Rps3a2, Rps3a3, Rtel1, Samd14, Sardh, Scn3a, Sec16b, Selenbp1, Selenoh, Septin4, Sgo1, Sgo2a, Shisa4,
Sinhcaf, Six5, Skp2, Slc25a13, Slc35a5, Slc35h1, Slc46a1, Smarcd3, Smim20, Snta1, Sorbs3, Sp7, Styxl2, Suclg2, Tacc3, Tars3, Tbrg1, Tbx2, Tcf19, Tead2, Thtpa, Tk1, Tmem134, Tmem203, Tmem242,
Tmem42, Tmem97, Tpm2, Tpx2, Traip, Trappc5, Trmt2b, Trpm4, Tspan17, Tubb5, Ubl4a, Ubl7, Uqcrfs1, Use1, Vac14, Vps72, Wdr86, Ydjc, Yju2, Zbed3, Zfp13, Zfp358, Zfp689, Zfp90, Zscan21
